Organism: Homo sapiens
Source: Harmonizome dataset Carcinogenome Chemical Perturbation Carcinogenicity Signatures
Set type: small molecule perturbation
Association: gene-small molecule perturbation associations by differential expression of gene following small molecule perturbation
Measurement: gene expression by L1000 assay

Increased expression (189):
AGR2, PEX11A, INTS3, ABCC5, SNAP25, AGL, OLFML2B, USP18, PRKCH, PRKAB1, TGFB3, ZNF571, ZNF518A, WASF3, CTNNA2, SCYL2, CROT, NFATC3, TXNL4B, STEAP4, LGSN, HBA1, TRAPPC13, ASTN2, PRSS8,
STMN2, ZFP37, SPRY1, ZNF780A, ARHGAP12, SRD5A3, SLC30A10, SCRN3, BBS10, CSAD, COL4A5, GABRP, ZNF287, HBB, CD248, USP6NL, CCDC15, FPGT, EHF, ABCA6, GZMH, SPOCK3, ACADSB, ELAVL4, ADRB2,
FRRS1L, PSMD10, TCIM, GNA15, NDP, VPS28, RABEP1, SLC2A5, BCL9, SLCO1C1, OCRL, KIAA1549L, ZFP2, PCBD1, CNGA3, UNC13B, MFSD6, SERTAD2, CDO1, ZKSCAN8, ANKFY1, VSNL1, CLCA4, MCC, IL2RB,
KLHL12, BBS4, GSTCD, HP1BP3, SYT1, IKZF2, ASH1L, UPF1, CLUL1, NUP153, PEDS1, COL15A1, MGAT4A, ADGRL3, FXYD3, TMEM254, GLCE, COMP, IRF6, FBLN2, LTN1, CEP290, SLC25A16, ITGB8, RPS6KA1,
RIC3, GRHL2, MEOX2, MORC3, DHRS9, RORB, THTPA, ERV3-1-ZNF117, RBFOX1, SYTL2, CEACAM1, PI15, PLAC1, LETMD1, ZNF322, NFIL3, CILK1, EIF2AK3, MECR, MARK1, NSG2, PIGR, SPRYD7, MTNAP1, WDFY3,
GATA3, OTOR, KCNJ6, NOD1, ANKRD17, COL3A1, GDAP1, RAB27B, TBX21, ENPP2, MAP3K2, ZNF750, METTL4, SPARCL1, TMEM168, IPO8, MSTN, HERC1, SV2B, MON2, TIA1, ZNF460, DAPK2, SENP7, WDR59,
ENTPD3, GCNT2, IL1R1, LOC122526780, DZIP3, N4BP3, SLC4A4, RASGRP1, GCNT3, CLEC1A, TRIL, AQP4, RRH, SLC15A2, ATP6V1G2, EHMT1, CCDC121, AK5, OR52A1, CCNT2, PRKCD, CEP192, ILF2, ZBED8, ZNF613,
GCLC, TANC2, KATNBL1, SLC17A7, RTN1, ABL1, SMIM8, CD247, ASAP3, ISLR, ZNF559-ZNF177, RSBN1, DAND5, MTERF4

Decreased expression (53):
THAP11, ACOT9, TES, DYNLT3, TM9SF2, GRWD1, CAB39, MSN, LPGAT1, RPN1, APOO, CCDC69, XPNPEP1, ATP6V1D, AVEN, TRIM44, PRDX4, WWC3, KRT18, NRIP1, CBR3, MAPKAPK3, ATP6V0B, CDCP1, HCCS,
RAI1, PRPS2, NARS1, UCHL3, CNOT9, SFXN3, SERPINE2, DVL1, TPP2, GFUS, EIF2B2, PCCB, BTBD1, VPS35, RBM34, MSMO1, DDIT4, NUP93, NME7, ARCN1, VTI1B, TMED1, NKIRAS2, ELAC2, FLT3,
STXBP2, PITPNM1, OXCT1

Gene set: CRCGN017_MCF10A.TP53.M_24H:O13
quinoline 101.17 um perturbation at 24 h in MCF10A.TP53.M (Carcinogenome)
